Gene set: CPC001 VCAP 6H-ryuvidine-10.0
Species: Homo sapiens
Database: Enrichr library LINCS L1000 Chem Pert
Set type: genes differentially expressed after treatment with a drug or compound
Resource: https://clue.io/

Up-regulated or higher (31):
ABHD2, ADRA1A, AKR1C1, ALDH3A2, APEH, APOE, ARL6IP1, ATXN7L1, AURKA, C11orf71, CAPZA2, CAV1, CAV2, CCDC59, CD44, CHMP1B, CLEC16A, COLGALT2, CUL9, DPM2, EPS8, FHL2, HLTF, HNF4G, HOMER2,
IL16, JPT2, KIF2A, L1CAM, PRCP, UTP25

Down-regulated or lower (20):
- CCDC91 (coiled-coil domain containing 91)
- BABAM2 (BRISC and BRCA1 A complex member 2)
- AGA (aspartylglucosaminidase)
- IFNA14 (interferon alpha 14)
- ALDH1A3 (aldehyde dehydrogenase 1 family member A3)
- SMNDC1 (survival motor neuron domain containing 1)
- ACOX1 (acyl-CoA oxidase 1)
- PDE4DIP (phosphodiesterase 4D interacting protein)
- CERS4 (ceramide synthase 4)
- IL27RA (interleukin 27 receptor subunit alpha)
- ATXN2L (ataxin 2 like)
- TCF12 (transcription factor 12)
- ZNF862 (zinc finger protein 862)
- CDK7 (cyclin dependent kinase 7)
- ANO10 (anoctamin 10)
- ANXA2P2 (annexin A2 pseudogene 2)
- DYRK2 (dual specificity tyrosine phosphorylation regulated kinase 2)
- PAX8 (paired box 8)
- LYRM1 (LYR motif containing 1)
- ANXA2P1 (annexin A2 pseudogene 1)
